# CRCGN016_MCF10A.WT.HP_24H:C21

Organism: Homo sapiens
Source: Harmonizome dataset Carcinogenome Chemical Perturbation Carcinogenicity Signatures
Set type: small molecule perturbation
Association: gene-small molecule perturbation associations by differential expression of gene following small molecule perturbation
Measurement: gene expression by L1000 assay

mitoxantrone 1.11 um perturbation at 24 h in MCF10A.WT.HP (Carcinogenome)

Increased expression (1000):
CDPF1 CCDC92 WFS1 MCOLN1 DNAJB2 PLA2G15 H2BC21 DDB2 FHL2 DUSP14 PRAF2 LRP10 ABCB6 SKIC2 FOXO4 POLD4 CALCOCO1 EFNB1 DYRK3 FDXR MYLK IL1B KDM6B COG4 IGFBP3
GPC1 CAB39L CADM1 CHKB ROM1 P4HA2 IRF9 TMEM59 NOTCH1 CTSF STXBP2 SSTR3 KRT3 ALAS1 LMAN1L RAP1GAP ZNF79 ANKRA2 LIN37 CSRNP2 SQSTM1 UBE2L6 NR5A1 PCDHA10 FAT1
AMN SCPEP1 GDI1 UBQLN2 GAA G6PC2 IQSEC2 PICK1 TERF2IP CATSPERH KIAA1614 RBKS MYL9 ARSA TMUB2 SDC3 BSDC1 POMGNT1 ITFG1 COMP SAMD14 PHKG2 H2AC6 HUNK MOGAT3
SPSB3 SLC12A4 ZNF821 RNF25 CDH22 TIMP2 PHLDA3 SUGCT KIF26B TBX3 PDGFA NACAD PRAMEF13 SYN3 FAM90A1 KCTD17 WRNIP1 ZBP1 H1-2 PPP2R5B PLCH2 PROP1 DENND2D GDPD5 IRF6
LSR TLE6 STAT1 CLCN7 ALX3 TP53TG5 CIAO3 BLCAP SYP NCF2 SNPH MPPED1 SEC14L4 ENTPD2 LRPAP1 REEP2 NINJ1 FBXL8 TMEM127 PDK2 CYTH2 CDIP1 KCND1 LUC7L HSFX2
NTN3 DMPK CDKN2B ADAMTSL2 NEUROG3 SLC26A1 SLC29A3 SDK2 SLC49A3 SLC8A2 CYB5R1 RUSC2 A4GALT ABCA7 CPLX3 CACNA1C RASL11B ADGRD2 MVP DDA1 YIPF1 CLTCL1 IRF7 CRELD1 H2BC12
DHX58 ABCC10 PLA2G6 TRIM45 E4F1 TRIB1 KRT32 SFRP5 DNAH2 TRPV5 DOK7 GRM6 CYP21A2 IDUA FARP2 ABHD4 ZC3H12A VPS35L TRIM62 CHRNG RGS2 CYP11B2 RABEP2 CACNG2 BDKRB2
PTPRU CIB2 CNPY4 DNAH17 MAGEA8 MMP24OS ZNF688 GRN SPIN2A IL23A SCN1B RALGDS VPS16 SHFL COL9A2 TBX4 DKK3 RNASE12 PRAMEF12 PTGIR LOC124906280 SLCO3A1 ULK1 KATNIP PIWIL2
LRIG2 OR10H1 CRYBB1 FAM246A IZUMO4 SLC12A6 TDRD12 ARSD ISG15 SGCB INPPL1 ADAMTS6 IL25 TEX14 ARMCX4 COL4A5 RPGRIP1 CCR9 HTR1E LZTR1 TSHZ2 APOBR BRINP1 ZNF235 SEMA6C
TAS2R3 SCN4A VPS11 ZNF446 PPP1R14D PCDHGA9 CHST8 LINC02210-CRHR1 PLK3 ATPAF2 H2AC19 ZNF331 CRX COL11A1 ZNF646 APOL2 PRX PTP4A3 AGRP MSI1 RING1 PRAMEF10 SLC2A6 FGF20 PGPEP1
ELAVL3 GHRH CUL7 IFT70A BIRC7 KCNJ14 PLEKHO2 RHBDL1 TULP2 APBB3 CORT TACR2 DNAI4 ADAMTS12 SIN3B MARCHF2 PAOX SSTR5 PSG2 TSNAXIP1 HTR6 ABCD1 MC3R INKA2 WIF1
BEST1 PHF21A IGFALS PPIL6 SYNRG FGF3 ZSWIM8 GGTLC1 SHARPIN ECH1 SAMD9 CCDC40 COL7A1 DRAP1 HIVEP3 GRIK4 PTPN6 AGPAT4 DIO3 TNF DYRK1B MC2R MAP6D1 ABCA1 TSPAN9
ZNF358 STAMBP LUZP4 BRME1 LPAR3 THAP3 ADRA2C LOC102723713 FKBP1B WHRN TCP10L LIN7B IP6K2 SLC2A4 OPRD1 EML3 MYCL NEO1 SLC1A7 ANO2 SLC6A5 PGK2 GP9 ZFR2 TUT1
MAPK4 TAAR2 PEX16 SAP25 HSD17B14 FKBP6 CCL3L3 MSX2 MYH14 TMPRSS5 KLHL1 SIL1 NDOR1 PIGQ GPRC5D MAPK8IP2 PKDREJ MTMR10 TCF15 SYNPO DOC2B ST7L GNL1 MICALL1 DIPK2B
LIMS2 OPLAH ERBB4 RFNG PCYT1B PRKACG TRAFD1 SLC7A10 KDM8 NXPH3 OLFML2A RELB LFNG GBX1 HOXB13 B3GALT4 UNC13A PDZD7 SMPD1 RALYL YPEL5 FBXO2 PAF1 ARAP1 CCKAR
PSEN2 SH3BP5 CHRNA2 CPLX2 OPRL1 INSL6 TBX21 PRKRIP1 ZNF415 MOCS1 LOC114841035 GPR162 DOHH ONECUT1 TXNRD2 GABARAPL1 EFCAB6 CST5 SNAP25 PARP12 CTC1 TSKS ELMO3 OSGIN1 TRIM21
DKKL1 MYL6 CLDN14 CHRNA10 OXCT2 RAB4B ACVR2B NGB IRGQ TAAR5 KCNJ5 GRIA4 MINDY1 MAG HPCAL4 FOSL2 CACFD1 ICAM1 PIP5K1C VPS37C PIK3IP1 EPAS1 ATG4B SEMA6A APOL5
EVC NEUROG1 PRH1-TAS2R14 DENND2A GAS6 EHD2 TAS2R1 PLXNA1 PLEKHF1 ETV2 SMUG1 WBP1L SCN2B DGKB MUC3B OR12D3 USP29 CNKSR1 VPS9D1 GPR37L1 SERTAD3 NR0B2 GABARAPL2 RNF122 ZNF14
MAN2C1 ATP8B2 CYP2W1 MC5R HNRNPC AVPR2 NME3 KIR3DL3 SEMA6B CEBPE MYO16 TMEM143 ATG4A CEMP1 AJAP1 PSORS1C1 MED9 PKD1 CANT1 IL18BP PRSS50 MYL5 CDS2 KAZN TMC5
CPTP NRIP2 APH1B PLA2G4C TXLNA PGM5 TINF2 POLH GPR132 TMEM94 GSDMB TEC CSH2 ADRA2B PCDH12 BTG1 NHLRC1 CPLANE2 SGCA KCNIP2 COLQ REM1 MAPK8IP3 PITX3 ZFTRAF1
CCT8L2 TRAPPC14 HECTD3 SARM1 JAG1 CABP2 S1PR5 ZKSCAN3 BEX4 NPFF RBM15B MAF CRYBA4 TKFC KIAA0319L NPFFR1 MMP25 PCDHA9 INSR ST8SIA5 FAIM2 DGKG ZNF696 SCRN3 TNFAIP1
CERS4 THBS3 CYP17A1 SEPTIN4 ADGRE5 NAGLU TBC1D17 POMT2 BCAS1 KCNA10 NEIL1 ZBTB17 SEMA5A QPCT INPP1 WNT11 CLCN1 KCNB1 CAVIN1 MAP3K7CL KLK1 BBC3 MYO15A GCM1 ROBO4
TMEM265 ATG2A NYX SLC1A2 SPI1 BEGAIN SNCG NISCH RNF19B N4BP3 OR1F1 B3GALT5 PTK2B GPR137B KIAA0319 KLHL21 SPSB1 TP53I3 DTX3 PAX3 MUC13 FUT5 SRP14 SERPINB8 SPATA2L
APOL1 S100A4 ZNF423 ATOSB ARMCX5-GPRASP2 EGF ZBTB22 CDK3 GHSR TUFT1 ZNF205 BAX NHERF4 ABCC5 PIK3CA NCR2 RAI2 EPS8L2 OR3A3 HES2 WNT7A SLC9A5 VSX1 SRY SUPT7L
GK2 SLC5A2 ZNF345 DLX6 MXD4 NFE2L1 JPH3 SLC2A9 IFI35 MMP13 TMEM8B CHP2 LY6G5C PDE1B GABRD HMGXB3 SLC7A4 CIC KIR2DS2 TMBIM1 ZKSCAN7 CACNG3 TNFSF9 AP1G2 ABCC1
FYN CD300C ZNF500 COL8A2 USP27X RRAGC GIPR PHF1 RRH NINL PLD3 ZNF221 HHLA1 INA TRNAU1AP ST3GAL5 ADGRF1 GNAI1 BCO1 MYF5 LINC02854 RNF103 ASIC3 LOC124906741 ANKRD44
TUBG2 P2RX3 ACAD10 S1PR2 CYP11B1 MISP POU3F4 IST1 ZNF671 IRS2 PAX1 OPRK1 AIPL1 LCAT KLHL9 MAPK11 MDM2 PTGDR2 STK10 FFAR3 IER5 BTG2 SPATA20 USP47 SLC30A4
THRB FN3K NEUROD2 AEN CCDC9 SGSH HTR5A AGAP2 NIT1 POFUT2 GPR32 CFB MAPK7 SYT5 CD83 APBB1 PODNL1 SLC22A17 ICAM5 RNLS IQSEC3 NAXD PCDHGA1 KCNK10 GPR68
ARHGAP33 KCTD2 LMF1 SLC38A7 STAT2 IL22RA1 MRM1 LOC102725023 CRYGB PLXNB1 ATG10 ACTL6B SEPTIN5 LIMK2 KIR3DL1 CROT ING4 SLC6A7 OR7C2 ACKR3 SNRNP35 ACTL7B NEU2 RHBDD3 GPR75
FOLH1 GPATCH2L DDRGK1 ZNF155 TNIP1 MAGEL2 SLC52A1 MYH13 ZNG1A IFT140 BECN1 INSIG2 GJB1 ARPIN-AP3S2 P2RX2 NR6A1 CHST12 MAP4K2 CREBL2 COQ8B GNB3 SLC6A11 BTRC ADAMTS7 SPTBN5
KLHL24 AOPEP PERP ULBP1 H2BC11 NADSYN1 ABHD8 TSGA10 GBX2 SNED1 MYOG PFKFB4 GRM3 AOAH ARID5A ZC4H2 GTF2B TSC2 SLC2A11 HSD3B2 LMX1B OR7A5 MAGI2 ZBTB48 NTNG2
STX4 KCNMA1 CHRNE DHRS2 PIGU AOC2 TREM2 SULT4A1 CCPG1 SCNN1D OR2H1 CHST4 CMKLR1 VAV1 MTHFR APOBEC3C PMFBP1 SLC22A1 SZT2 ZXDA PDIA2 GARRE1 PACC1 DRD1 MAPRE3
LUZP2 MFGE8 EFNA1 FRAT1 PHYHIP SERPINE1 MYL10 ZNF444 CHRNA4 NTF3 MMP27 CABP5 TPST2 DLX2 VN1R1 ZNF112 GRIN2C BMP10 TJAP1 ANXA4 ATG13 TTC39A ZNF8 ZNF606 CDKN1C
HMX1 ADAM21 INSRR KCNH2 GRIN2B LOC127933115 ETV3 INHBC ELSPBP1 CHRD TMEM134 EFR3B GPR25 KCNA1 RGS6 ETV7 WNT6 SYT17 RCE1 TNK2 RAB6B MATN4 IFT54 TCIRG1 ADAMTS13
MMP24 CACNA1E RTP4 YJU2B PRMT8 EBI3 PSG7 LOC124904942 GRIK1 MX1 LHB TMEM223 H2BC3 CES2 BCORL1 AIRE NPRL2 MZF1 KISS1 SLC18A3 GRK1 NEURL1 ZIC4 PIGV CCNG2
SSH3 MLLT1 FUT1 PTCRA FBXW10B ZNF212 CNGB1 ETAA1 TBX1 IL12RB1 INHA SMG8 GNAT1 SNN B3GNT4 ANKH CHRFAM7A CETN1 EIF4A2 TMEM53 RSAD2 SEMA3E PRDM12 KCNJ10 KRT17
VRTN ACADS APLNR RASGRP3 DELE1 FBRS KDM6A STBD1 PLXNB2 RAD52 KIF25 HSPB3 HSPG2 AIRIM FGF4 FSTL4 CTF1 ZNF550 TTC21B PROZ H2AB2 ALK ITPKC FGF18 TMSB4Y
PLEKHM2 KIR2DL4 PDE6A PRR14 PSG3 LRFN3 PRLH TNFRSF10D SLC2A1 MAU2 ZNF660-ZNF197 TBX2 NOCT C2CD3 L3MBTL1 ATP6V0A1 CBFA2T2 CAPN11 PDCD1LG2 NCAM1 ATG9A PIEZO2 KIAA0040 SPOCK3 CSHL1
ZBTB39 PPFIA4 POMC POM121L2 PHAF1 SEC31B EML2 ADGRB2 P2RY4 AGER ADIRF TBXA2R TAGLN3 NPC1L1 NRCAM SLC6A9 VAMP1 SLC1A6 NAGK FSCN2 MICALL2 TEX11 NCSTN CDK5R2 MEGF8
FRRS1L DNAJC6 SLC16A8 RBM41 CASP10 IFNAR1 TAB1 B3GNT3 SLC22A13 SRD5A2 PIK3R5 GEMIN8 H2BC5 DEFB126 RPS6KA6 SLC23A1 EGFL6 MORN1 C5AR2 PRDM14 RNPEPL1 BMP4 SLC9A1 PINK1 SLC34A1

Decreased expression (1000):
DDIT4, PSMG1, CDC20, KIF14, PLK1, KIF20A, UBE2C, LBR, CCNB2, STMN1, AURKA, CCNA2, DCK, CDKN3, ASPM, CDK1, MCM3, MAD2L1, TIMM9, DEPDC1, BIRC5, C1QBP, PARP1, DLGAP5, TPX2,
CDK4, TOP2A, KIF4A, TMEM109, TTK, NCAPH, CENPA, NUP85, CDC45, SUV39H1, HMMR, CDCA3, FABP5, KIF11, CRTAP, TACC3, RPIA, RFC2, GINS2, HJURP, DBF4, PAFAH1B3, CEP55, RACGAP1, CDCA4,
PSRC1, PIMREG, PBK, ENOPH1, KIF23, LMNB1, TRIP13, FOXM1, SPC25, NCAPG2, MELK, PCBD1, CBR3, NUP205, ASF1B, FBXO5, EZH2, EXO1, KIF15, NEK2, MTHFD2, HMGB2, PRC1, MKI67, CDCA8,
MNAT1, SKA1, CCNF, AURKB, PARP2, TSEN2, BZW2, TROAP, EBNA1BP2, ABCE1, MYBL2, CDC6, CENPN, EXOSC8, MRPL3, VRK1, NT5DC2, CENPU, CHEK2, SHCBP1, UBR7, TKT, CHEK1, SLIRP, SPDL1,
MRPS2, MCM10, ITGAE, PDSS1, MYC, YME1L1, TDP1, HSPD1, SPAG5, NEIL3, TCERG1, OIP5, NUSAP1, NDC80, IARS1, RPA3, RTRAF, AKT1, CDT1, TMPO, CKS1B, CCT4, MRPL12, HAT1, IMPDH2,
UCHL5, PUF60, SLC35F2, MCM6, UBE2S, MTHFD1, DONSON, KIFC1, PFN1, NUP133, YKT6, ECT2, CCNB1, KIF18B, FANCI, UBE3C, ANP32B, H2AZ1, LSM2, POLA2, KIF18A, SNRPA, SMC4, THAP11, HDAC2,
ECD, TLCD3A, ZWINT, PSMA3, CSE1L, MIS18A, SNRPD2, ANAPC1, IARS2, DEK, PTTG1, NUP54, ERCC6L, RFC3, NUP43, CKS2, ZWILCH, PHGDH, NPC2, BORA, LDHD, HNRNPF, NCK2, TK1, SDHB,
HAUS4, UCK2, CD320, TIPIN, GDI2, MCM5, NOLC1, DTL, NUP37, COQ3, NPM3, NPM1, ITGB3BP, DHFR, SSBP1, SNRPF, USP1, OXA1L, CMC2, ATAD2, TRAP1, LSM3, LSM5, ERH, ELAVL1,
OLA1, GPHN, PRMT5, HNRNPA2B1, PARPBP, CDC25B, PFAS, SRMS, APPL1, LSM6, RAN, RFC4, WDR12, RPL39L, CCNC, NDC1, TP53RK, FBL, SNRPE, PUS1, GGCT, CBR1, MRPL58, RUVBL1, FEN1,
IMPDH1, AHSA1, FAM216A, TUBG1, PGM1, NARS2, CNIH1, CDK7, NHP2, TRMT5, MRPL16, VTI1B, DNM1L, PSMD14, CLN6, MTIF2, DNAJC9, TOP2B, EIF2S1, PLK4, SET, XPO1, MCTS1, KIF2C, GCSH,
CKAP5, NAT10, DDX46, GTSE1, PFKP, OXCT1, HADH, PTGES3, UXT, SUPT16H, CPNE3, EPRS1, CDC25C, BRIX1, EIF3E, PROSER1, PEBP1, TRIM28, PRKDC, HMGB1, UBE2V2, ACOD1, SEH1L, EXOSC9, CHAF1B,
CUTC, ARPC1A, ANAPC10, CLNS1A, KPNA2, CCT6A, PPA1, PAXIP1, VDAC1, GTF2E2, CCNB1IP1, RUVBL2, MKRN2, CENPE, CENPF, MRPS33, DCPS, JPT1, RRM1, COQ2, MRPS16, MCM4, EMC8, GRSF1, HEATR1,
CDC123, ATP6V1D, DTYMK, MRPL15, SEPHS1, RBM14-RBM4, NSA2, PGAM4, IPO7, BLMH, MRPS7, WDR43, GINS1, COASY, ANP32E, SNRPA1, MAPKAPK3, MRPL42, MPZL1, SSRP1, TMEM243, NCAPD3, PGRMC1, ZDHHC6, SNUPN,
FIRRM, PCLAF, TUBGCP4, RRM2, MPHOSPH9, MCM7, PA2G4, AIMP1, GMPS, CYCS, DLAT, SLC25A46, BDH1, ANXA2, GTF2A2, TIMM23, GPD1L, MED28, YES1, KIAA0586, SH3D19, THOC7, TBP, HMGN2, CETN3,
FXYD5, PAICS, ARHGAP11A, CENPI, SSR3, NUP93, NOC3L, PPIH, RWDD1, DSN1, NCAPG, HEATR3, NME4, PDS5A, SMARCC1, TSPAN3, PSIP1, PYCR1, SRP9, TMED10, RPN1, PPA2, POLA1, WAPL, ACYP1,
SAE1, INPP4B, SLC2A4RG, CSRP2, RIOK2, PUS7, IMPA2, ATP5F1C, PRMT3, HSPA14, LSM4, BRCA1, GPSM2, ERAP2, IBTK, CKAP2, LYPLA1, GPN3, MSMO1, KLHL7, RIOX2, TARS1, ELOVL6, HPRT1, POLR3K,
MPC2, KIF20B, UQCR10, SEC13, KDM1A, COX10, DNMT1, NSMAF, NAE1, CCDC59, UAP1, U2SURP, EIF4EBP1, UTP20, IDE, RFC5, TUBA1B, PYGL, IMMT, HNRNPAB, HNRNPD, HMGN1, TFB2M, PTDSS1, AUNIP,
LSM8, ENO1, HACD3, TMEM126B, DDX10, GSTO1, HNRNPDL, LAMB1, ORC6, GALNT12, POLE3, MRPL19, MTPAP, MAK16, NCAPD2, APOO, DNAJC2, USP14, RPP25, PSPH, CENPX, RBMX, OXSM, TUBA1C, DENR,
PALS1, TRMT11, AP2S1, RPP30, JADE1, NOL8, SAP30, ARHGAP19, SRP72, THYN1, DCP2, NNT, CCNI, NDUFB6, CUL1, NUP62, RNF130, IFITM3, SYNCRIP, PMS1, SUMF2, XPOT, EVL, SNX5, EIF4E,
SEPTIN9, HSP90AB1, CBFB, SLC25A40, APEX1, USP39, NME1, ANXA7, AFG3L2, CDC7, ZFAND1, DHX29, ASNS, ASCC3, KPNA3, ATG5, P2RX5, GALP, IMP4, FASTKD3, SERPINH1, TOMM20, ADISSP, EIF4H, MCUB,
RIDA, PPP1R14B, DAZAP1, TP53, ZNF83, YEATS4, NOP16, CASP8AP2, MRPL17, IPO5, RPL35, HACD2, PUM2, GFUS, SNRPB2, COMMD8, RBBP8, PRMT1, IFRD2, MRPL11, DNAJC5, HSP90AA1, GEMIN2, CCT5, NELFB,
PTMA, INSIG1, ALDH18A1, ATG3, FXN, STIL, NDUFAF4, DPYD, PDIA5, DDX50, SLC25A3, GLB1, SRSF3, CACYBP, DCTD, SYNE2, RAD23B, FKBP5, ACTR6, PMPCA, SACS, SLC37A4, UPF2, SRSF2, RABEPK,
NMD3, ATP5PO, ATP5F1A, PDCD2, HDDC2, SEC61A1, SMYD2, TOMM6, SEPTIN7, POP5, HSPA8, POLK, PCMT1, UBB, SNRPG, SLC25A32, AXIN1, SERBP1, CHPT1, CBX3, RPS6KA1, XRCC5, RCC1, TMX1, TUBB,
CCT8, ARL6IP1, SLC19A2, IPO4, DHTKD1, AKAP11, LRIG1, TAC4, RPL36AL, POT1, STOML2, TUBB6, CLOCK, MRPS35, MDFIC, CLTA, MBNL1, GEMIN4, DSG2, XPNPEP1, TFDP1, LRPPRC, PRPF8, ZZZ3, DNTTIP2,
MDN1, BMS1, NOAZFP, SF3A3, CENPM, KDELR2, LPGAT1, SYPL1, SIGMAR1, RMI1, LARP4B, BUB3, PSMG2, GLRX5, UBP1, GTF3A, COPS4, IDI1, SIVA1, NETO2, FN3KRP, SCML2, TBC1D10C, CEP43, JADE2,
BUB1, UFM1, PXMP2, HMG20B, PNN, CARM1, TPK1, RSU1, ADI1, NOL11, PALS2, ERAL1, VTA1, SRPRB, DPM2, SLC25A5, B4GAT1, GYG1, WDR76, NUTF2, PRPF18, CTNNAL1, PDCD6IP, CCT7, ANAPC5,
POLE2, SHMT2, CHL1, HNRNPA3, HNRNPK, HLTF, GET1, TMEM38B, COPZ1, MRTO4, CCT3, CEP83, GMDS, MRPS27, USO1, AMDHD2, RPL26L1, NPR2, PAK1IP1, PPP2R3C, DKC1, NUCKS1, TUBB4B, GAR1, DNAJC24,
CTDNEP1, SDAD1, NAA15, SPRY2, DNMT3B, HLA-DRB4, MSH6, ASF1A, CHRNA5, METTL4, H2AX, HNRNPR, ERO1A, PPP1CA, YWHAH, THEM6, BRD7, RRP1B, IFITM2, RXYLT1, SUB1, SMAGP, VBP1, MTDH, SNRPB,
AHCTF1, HSPE1, PTBP1, MRPL24, EPB41L2, ANAPC15, MAT2B, SAV1, GGH, CS, AK6, UNC119B, KIN, DUT, MED6, MRPS18B, NIT2, CAB39, AK4, SLC39A4, CCNG1, ZMYM1, WDR82, SEC11A, RBM28,
ERP29, NTAQ1, NME2, MCMBP, PPIP5K2, ERGIC2, RAB33B, PRELID3B, TBCE, VPS26A, CRLF3, BCLAF1, PDE3B, CDK6, MOCS2, LTA4H, POGK, ARHGEF6, CISD1, KARS1, METRN, VDAC3, CLPX, SRSF9, RMND1,
SF3B3, PRPF19, FKBP14, BLM, SMCHD1, WAC, ZNF22, SELENOT, PLSCR1, POLD1, CEP170, CAPRIN1, DDX39A, KPNB1, RHOA, TSC22D3, CENPS-CORT, PCDHB11, PITPNB, RPP40, COA1, RPL36, GMPPB, BARD1, UGP2,
ALG5, LAMTOR3, PHC2, BUD23, AGO2, PCCB, TRIP6, LDHA, FKBP3, MAPKAP1, CLTC, LYPLA1-TCEA1, MIS12, SRSF6, BUD31, PTX3, PCDHB16, LTF, DARS2, NSMCE4A, SEMA4D, HOXC6, RAD51AP1, NXT1, GRB14,
RAI1, SELL, ANKRD17, SCML1, PPID, DBR1, PDHA1, NUP107, UCHL3, MRPL23, MTERF3, DCLRE1C, SNW1, ACP6, GNL3, ANXA3, FKTN, SIRPG, RPS7, NDUFB11, TMEM267, MAP3K4, RNPS1, NUDT15, COMMD10,
COTL1, PITX1, MRPS30, ATP11B, CALU, AIMP2, ABITRAM, SIAH2, CAPN15, CYREN, PPRC1, BCL7B, EIF2S2, MRPS22, CD302, CAND1, TASOR2, NANS, HNRNPUL1, CNOT7, CARMIL1, CREG1, CORO1C, GET3, FAM111A,
POLR3G, REPIN1, LARS1, CHAF1A, DCPH1, PSAT1, NUP155, AGMAT, ABCC4, CENPC, FZD7, FBXL4, NFYB, KDM3A, PAPOLA, ECHS1, ZMYND11, CPVL, CCL19, SCD, SPG21, PSMB6, TBL1XR1, DPAGT1, ECI2,
HSDL2, COX5A, POLR2D, LRRC20, MGP, SERP1, CDC23, DCLRE1A, LYSET, NUDT21, TGFBR2, HNRNPM, DUS1L, RPL7, PARP4, ELP5, SUCLG2, TXNDC5, TTC19, MDH1, RPAP3, TMEM33, ALDH9A1, CBX1, WASF2,
MBIP, PSMD12, TASOR, ZNF106, HLA-DMA, CSTF3, FCF1, GUF1, MDC1, LIPT1, TOMM22, GCA, DHCR7, TBC1D16, SNX3, CARHSP1, SPTLC1, ARHGDIB, PSMD8, NCBP2, RDH11, PRPS2, SMARCD3, DDX1, BACE2,
SERPINA2, CCL21, PRPF4, XPO6, TFB1M, LSM7, HLA-DRB3, RNF4, ALG9, PIGH, DSCC1, UBE2E1, AARS1, COPS5, LARP1, SELENOF, WASF1, DARS1, GMNN, BMAL2, EIF2S3, SPATS2, ADH5, SSR1, INTS13,
DDAH1, PCNA, FAF1, ARL5A, BOP1, HELLS, PFDN2, PIK3R4, TMEM100, MTFR1, CPSF6, GNAQ, PSMD6, MTREX, TRAPPC4, NDUFAB1, GTF3C3, PUS7L, TIMM13, G3BP1, SORD, EPS8, FOXRED2, NSD2, ATP5MC3,
THOC1, IQGAP2, RAD54L, NHERF1, EXOC5, METTL18, MLLT10, AIFM1, NFIL3, MATR3, APRT, NCBP1, SLBP, GSPT1, CCDC86, TXNL4A, DLGAP3, POLR1G, YBX1, SOAT1, ECPAS, TBCA, HAS2, NEK4, TCOF1
